CPC006 A549 24H-nutlin-3-44.4
Homo sapiens, Enrichr library LINCS L1000 Chem Pert

Set type: genes differentially expressed after treatment with a drug or compound
Resource: https://clue.io/

Up-regulated or higher (51):
ABCC2, ACAA2, ACSBG1, ACSF2, AHR, AKAP13, APOBR, APOE, ARHGEF6, ARID4B, ASMT, ATP2B1, CBX3, CCKAR, CD40, CDH3, CENPM, CRBN, CREB3L1, CREM, CYLD, DTNA, ERAP1, FAM149B1, FASTKD1,
FBXO11, FBXO24, FERMT2, FOXC2, FZD9, GGCX, HAVCR1, HEMK1, HTR3A, IGFBP1, IL21R, IMPG1, KBTBD2, KCNJ1, LIMCH1, LOXL1, NRG1, PCCB, RAC2, RTN3, SLC5A6, STAT3, SULT1E1, TRIM13, UBQLN2,
ZWINT

Down-regulated or lower (101):
IPO7, CAPN1, GTF2A1, JMJD6, CHRNA4, SATB1, ADRB2, GRK3, NGRN, BABAM2, ASTN1, CD47, ASPH, ZNF91, AXIN1, ADCY1, CCL5, DNAJC6, ATF4, BCAR3, CDC16, GNAS, ACOX1, MYL9, GUCY1A2,
TOR1A, WASF3, ARHGDIB, ENOPH1, ESRRA, BMAL1, STAT5B, ADAM5, COL5A1, NENF, GNB3, IL1B, AQP1, H2AC8, ZC2HC1C, ANXA5, CLDN11, ACTB, EHMT1, CD86, GRWD1, GABRG2, ZNF821, LSR, CD84,
PTGDR, FERMT2, HGF, FOLH1, NALF2, GPLD1, GJB5, CNIH1, NR0B2, CENPA, EIF4EBP1, ADGRE3, CDC14A, COA1, CES3, LAGE3, C1orf21, ATP8B4, CDKL5, RECK, EED, ZNF862, CLDN9, ATP5MJ, SACK1E,
BAD, DUSP3, ELMO1, GPATCH3, HNRNPA0, DBN1, ACOT13, TIMM17B, CADM4, DNAJC1, BTN3A1, APAF1, FBN1, FMO2, NR0B1, DAXX, C2CD2, EPHB2, ANKRD36BP2, EPHA4, H2AZ2, GFI1B, DEGS1, ASB1, PLEKHH3,
ARMC8
